Organism: Homo sapiens
Source: Harmonizome dataset CMAP Signatures of Differentially Expressed Genes for Small Molecules
Set type: small molecule perturbation
Association: gene-small molecule associations by differential expression of gene following small molecule perturbation
Measurement: gene expression by microarray

Increased expression (99):
- AAGAB (alpha and gamma adaptin binding protein)
- ADAM8 (ADAM metallopeptidase domain 8)
- AFF1 (ALF transcription elongation factor 1)
- ANKMY1 (ankyrin repeat and MYND domain containing 1)
- APLP1 (amyloid beta precursor like protein 1)
- APOLD1 (apolipoprotein L domain containing 1)
- BMP2K (BMP2 inducible kinase)
- BTBD7 (BTB domain containing 7)
- CCL2 (C-C motif chemokine ligand 2)
- CHRNA3 (cholinergic receptor nicotinic alpha 3 subunit)
- CLCN6 (Cl-/H+ antiporter 6)
- CLCN7 (Cl-/H+ antiporter 7)
- CLDN1 (claudin 1)
- COL6A1 (collagen type VI alpha 1 chain)
- COMP (cartilage oligomeric matrix protein)
- CPNE7 (copine 7)
- CRIP1 (cysteine rich protein 1)
- CRTC1 (CREB regulated transcription coactivator 1)
- CSHL1 (chorionic somatomammotropin hormone like 1)
- CTDSPL (CTD small phosphatase like)
- CYP1A1 (cytochrome P450 family 1 subfamily A member 1)
- DPYS (dihydropyrimidinase)
- DRD1 (dopamine receptor D1)
- DUSP1 (dual specificity phosphatase 1)
- EFS (embryonal Fyn-associated substrate)
- EIF4A1 (eukaryotic translation initiation factor 4A1)
- F3 (coagulation factor III, tissue factor)
- FAM110B (family with sequence similarity 110 member B)
- FYB1 (FYN binding protein 1)
- GM2A (ganglioside GM2 activator)
- GPR37 (G protein-coupled receptor 37)
- GRM4 (glutamate metabotropic receptor 4)
- H1-3 (H1.3 linker histone, cluster member)
- H6PD (hexose-6-phosphate dehydrogenase/glucose 1-dehydrogenase)
- HDAC7 (histone deacetylase 7)
- HFE (homeostatic iron regulator)
- HOXA6 (homeobox A6)
- HSD17B14 (hydroxysteroid 17-beta dehydrogenase 14)
- IDS (iduronate 2-sulfatase)
- IGF2BP3 (insulin like growth factor 2 mRNA binding protein 3)
- IL15RA (interleukin 15 receptor subunit alpha)
- INTS15 (integrator complex subunit 15)
- IPO9 (importin 9)
- ITFG2 (integrin alpha FG-GAP repeat containing 2)
- ITIH2 (inter-alpha-trypsin inhibitor heavy chain 2)
- KRT20 (keratin 20)
- LDLRAD4 (low density lipoprotein receptor class A domain containing 4)
- LLGL1 (LLGL scribble cell polarity complex component 1)
- LOC257152
- LPAR4 (lysophosphatidic acid receptor 4)
- LRRC40 (leucine rich repeat containing 40)
- LTC4S (leukotriene C4 synthase)
- MAF (MAF bZIP transcription factor)
- MAP4K2 (mitogen-activated protein kinase kinase kinase kinase 2)
- MIIP (migration and invasion inhibitory protein)
- MSR1 (macrophage scavenger receptor 1)
- NACA2 (nascent polypeptide associated complex subunit alpha 2)
- NEBL (nebulette)
- NR2C1 (nuclear receptor subfamily 2 group C member 1)
- NRG1 (neuregulin 1)
- OGFR (opioid growth factor receptor)
- OVOL1 (ovo like transcriptional repressor 1)
- PAX8 (paired box 8)
- PDAP1 (PDGFA associated protein 1)
- PLAT (plasminogen activator, tissue type)
- PLCB1 (phospholipase C beta 1)
- PMS2P2 (PMS1 homolog 2, mismatch repair system component pseudogene 2)
- POU6F2 (POU class 6 homeobox 2)
- PPP2R3B (protein phosphatase 2 regulatory subunit B''beta)
- PTGER3 (prostaglandin E receptor 3)
- PTPRB (protein tyrosine phosphatase receptor type B)
- RAD51B (RAD51 paralog B)
- RASGRP2 (RAS guanyl releasing protein 2)
- RFTN1 (raftlin, lipid raft linker 1)
- RGS12 (regulator of G protein signaling 12)
- RNF24 (ring finger protein 24)
- ROBO3 (roundabout guidance receptor 3)
- SCN1B (sodium voltage-gated channel beta subunit 1)
- SCUBE3 (signal peptide, CUB domain and EGF like domain containing 3)
- SFRP5 (secreted frizzled related protein 5)
- SH2D4A (SH2 domain containing 4A)
- SNCA (synuclein alpha)
- SNORA21 (small nucleolar RNA, H/ACA box 21)
- SOX15 (SRY-box transcription factor 15)
- SP110 (SP110 nuclear body protein)
- SYK (spleen associated tyrosine kinase)
- SYNJ2 (synaptojanin 2)
- TAF1C (TATA-box binding protein associated factor, RNA polymerase I subunit C)
- TCIM (transcriptional and immune response regulator)
- TK2 (thymidine kinase 2)
- TMEFF1 (transmembrane protein with EGF like and two follistatin like domains 1)
- TMEM120B (transmembrane protein 120B)
- TMPRSS4 (transmembrane serine protease 4)
- TRIM5 (tripartite motif containing 5)
- ZCCHC10 (zinc finger CCHC-type containing 10)
- ZCCHC14 (zinc finger CCHC-type containing 14)
- ZKSCAN3 (zinc finger with KRAB and SCAN domains 3)
- ZNF639 (zinc finger protein 639)
- ZNF93 (zinc finger protein 93)

Decreased expression (99):
FBXW7, SNHG20, KYAT1, H2AC6, RNF2, EIF2AK3, SLC35F6, PMP22, SUPT3H, GMEB1, FBXO22, PARD6A, TRAPPC2, PDP1, FRS2, GPRASP1, ZNF408, LYPD3, CLK4, LOC202181, MFAP2, NABP2, ZNF562, ABCC4, ZNF668,
KCNK15, H2AC17, MRPL44, RPS6KA4, SNX16, WRAP73, OPA3, S100A4, H2BC6, HOXC10, LOC730101, PRICKLE3, ECHDC2, PYCR3, LINC00115, ACADSB, H1-2, RPGR, RNF170, TSPAN15, ZBTB22, VASH1, LRRC8E, NDUFAF7, TCTN1,
FXN, SMAD5, H3C10, TMEM260, IREB2, IRF7, TSPAN5, ABHD14A, SYNJ2BP, ZNF85, FMO4, NFE2L3, SUV39H2, CRABP1, PPP4R3B, ZNF778, CDK20, ARRB2, SAV1, ASB7, ZNF443, MAP3K1, WDR4, ZNF672, ZNF268,
ZNF552, RAB33B, PRKAB2, NDST2, HSD17B1, GTF3C5, FA2H, EFHD2, SYBU, SLC27A6, SNHG3, FRAT1, MIR22HG, KAT2A, TEFM, RABL6, TNFSF13, GLTP, PIGN, USP5, ZBED8, ZNF14, PPP1R3C, POLR1B

Gene set: 5252917-828
